Organism: Homo sapiens
Source: Harmonizome dataset Tahoe Therapeutics Tahoe 100M Perturbation Atlas
Set type: drug perturbation
Association: gene-drug perturbation associations by differential expression of gene following drug perturbation
Measurement: gene expression by RNA-seq

Increased expression (100):
- SERPINE1 (serpin family E member 1)
- ATP13A3 (ATPase 13A3)
- CCNL1 (cyclin L1)
- PABPC1 (poly(A) binding protein cytoplasmic 1)
- UGCG (UDP-glucose ceramide glucosyltransferase)
- NUP58 (nucleoporin 58)
- GOLGA4 (golgin A4)
- NUP153 (nucleoporin 153)
- FTH1 (ferritin heavy chain 1)
- ARF4 (ARF GTPase 4)
- POTEF (POTE ankyrin domain family member F)
- MT2A (metallothionein 2A)
- MT1X (metallothionein 1X)
- PFN1 (profilin 1)
- FOSL1 (FOS like 1, AP-1 transcription factor subunit)
- TSC22D2 (TSC22 domain family member 2)
- CXCL8 (C-X-C motif chemokine ligand 8)
- B2M (beta-2-microglobulin)
- LUC7L3 (LUC7 like 3 pre-mRNA splicing factor)
- PCBP2 (poly(rC) binding protein 2)
- DIAPH3 (diaphanous related formin 3)
- PPME1 (protein phosphatase methylesterase 1)
- SOD2 (superoxide dismutase 2)
- SPAG9 (sperm associated antigen 9)
- MCTP1 (multiple C2 and transmembrane domain containing 1)
- TOP2A (DNA topoisomerase II alpha)
- TRA2B (transformer 2 beta homolog)
- ADAM9 (ADAM metallopeptidase domain 9)
- TPX2 (TPX2 microtubule nucleation factor)
- DEK (DEK proto-oncogene)
- ECT2 (epithelial cell transforming 2)
- NOP58 (NOP58 ribonucleoprotein)
- MSN (moesin)
- ZFAND3 (zinc finger AN1-type containing 3)
- GLS2 (glutaminase 2)
- SRP54 (signal recognition particle 54)
- UFM1 (ubiquitin fold modifier 1)
- MAP4K5 (mitogen-activated protein kinase kinase kinase kinase 5)
- ZNF292 (zinc finger protein 292)
- CRY1 (cryptochrome circadian regulator 1)
- NUCKS1 (nuclear casein kinase and cyclin dependent kinase substrate 1)
- PTBP3 (polypyrimidine tract binding protein 3)
- ATAD2 (ATPase family AAA domain containing 2)
- SREK1 (splicing regulatory glutamic acid and lysine rich protein 1)
- BCLAF1 (BCL2 associated transcription factor 1)
- DHX15 (DEAH-box helicase 15)
- CENPF (centromere protein F)
- SF3B1 (splicing factor 3b subunit 1)
- RBM39 (RNA binding motif protein 39)
- SFPQ (splicing factor proline and glutamine rich)
- FXR1 (FMR1 autosomal homolog 1)
- SRRM1 (serine and arginine repetitive matrix 1)
- LCORL (ligand dependent nuclear receptor corepressor like)
- TFG (trafficking from ER to golgi regulator)
- ARL8B (ARF like GTPase 8B)
- RBM25 (RNA binding motif protein 25)
- NCKAP1 (NCK associated protein 1)
- AXL (AXL receptor tyrosine kinase)
- ZNF148 (zinc finger protein 148)
- SRRM2 (serine/arginine repetitive matrix 2)
- U2SURP (U2 snRNP associated SURP domain containing)
- PDS5B (PDS5 cohesin associated factor B)
- KDM2A (lysine demethylase 2A)
- EIF4G2 (eukaryotic translation initiation factor 4 gamma 2)
- ARRDC3 (arrestin domain containing 3)
- EPG5 (ectopic P-granules 5 autophagy tethering factor)
- WDR43 (WD repeat domain 43)
- RLF (RLF zinc finger)
- DPM1 (dolichyl-phosphate mannosyltransferase subunit 1, catalytic)
- PIK3C2A (phosphatidylinositol-4-phosphate 3-kinase catalytic subunit type 2 alpha)
- SEC61A1 (SEC61 translocon subunit alpha 1)
- ARL5B (ARF like GTPase 5B)
- PDIA3 (protein disulfide isomerase family A member 3)
- FUBP1 (far upstream element binding protein 1)
- LATS2 (large tumor suppressor kinase 2)
- SUCO (SUN domain containing ossification factor)
- P4HB (prolyl 4-hydroxylase subunit beta)
- TMF1 (TATA element modulatory factor 1)
- TXNRD1 (thioredoxin reductase 1)
- MTF2 (metal response element binding transcription factor 2)
- SMC4 (structural maintenance of chromosomes 4)
- FNBP4 (formin binding protein 4)
- QKI (QKI, KH domain containing RNA binding)
- SET (SET nuclear proto-oncogene)
- BRD2 (bromodomain containing 2)
- ABCF1 (ATP binding cassette subfamily F member 1)
- RB1CC1 (RB1 inducible coiled-coil 1)
- USP47 (ubiquitin specific peptidase 47)
- RAB18 (RAB18, member RAS oncogene family)
- EIF4G1 (eukaryotic translation initiation factor 4 gamma 1)
- CALR (calreticulin)
- INSIG1 (insulin induced gene 1)
- ITCH (itchy E3 ubiquitin protein ligase)
- UBQLN1 (ubiquilin 1)
- EPB41L2 (erythrocyte membrane protein band 4.1 like 2)
- PPP1R15B (protein phosphatase 1 regulatory subunit 15B)
- MATR3 (matrin 3)
- SLMAP (sarcolemma associated protein)
- SMCHD1 (structural maintenance of chromosomes flexible hinge domain containing 1)
- UBR5 (ubiquitin protein ligase E3 component n-recognin 5)

Decreased expression (100):
FN1, NALF1, PHACTR1, EXT1, PLOD2, TRIO, ABI3BP, GBE1, AHNAK, ASPH, INTS6, IGFBP3, AKAP12, RAI14, GLIS3, ANXA2, FNDC3B, SMYD3, FLNB, PRELID2, DTNA, CD44, ADARB1, DST, ZSWIM6,
SDK1, AGAP1, COL5A1, TPT1, CAVIN1, LPP, GNB1, DCBLD2, ASAP1, EGFR, RBMS3, LIMCH1, SEMA5A, FARP1, NAV2, SIPA1L3, IGFBP5, SLIT2, NDRG1, HERC4, MICAL2, EIF4G3, ZNF432, ERRFI1, IMMP2L,
DENND1A, ZBTB20, DLG1, SAMD4A, NAV1, BRIP1, GALNT18, STK4, VCL, PDLIM5, IGF1R, BZW1, SPOCK1, RAD51B, ZNF841, ATXN1, KLF7, DNAH11, CUX1, CAST, SMURF2, ABL1, TAS2R14, AEBP2, KLF12,
NSD2, HLA-C, FHIT, PTPRF, HLA-B, FOXP1, CASK, CLIC4, CCBE1, TENM3, SEPTIN9, RIGI, FRMD6, ZNF804A, NR6A1, MYO1E, TANC2, SP100, ANO4, MAP4K4, PFKFB4, LOX, THSD4, RNF213, PODXL

Set: Ouabain (Octahydrate)_J82
Ouabain (Octahydrate) perturbation in J82 cell line (Tahoe Therapeutics)
